Gene list: CPC018 MCF7 24H-baccatin iii-10.0
Species: Homo sapiens
Database: Enrichr library LINCS L1000 Chem Pert
Set type: genes differentially expressed after treatment with a drug or compound
Resource: https://clue.io/

Up-regulated or higher (72):
ABI2, ADRA1A, APOE, ATP2B3, ATRAID, BBIP1, BCR, BTF3P11, CCDC30, CCND2, CDC42EP4, CEP104, CEP76, CHAC1, COMMD8, CORO1A, CPD, CPNE6, CPOX, CRLF1, CRYGB, CTBP2, CTNNAL1, CXCR5, DKFZP434A062,
DKFZP434C153, DNMT1, EI24, FAM149B1, FOXC2, GCLC, H2BC8, HLA-F-AS1, ID3, ID4, IL16, KCNF1, L1CAM, LIMCH1, LMO4, LMX1B, LRP3, MPP3, MSX1, MTCL2, NPR1, NRG1, NRXN2, ODR4, OGFOD1,
OGFRL1, PCBD1, PDE4A, PNP, PRPF18, PSG3, PTPN12, RAD50, RRAGA, SFRP1, SH3BP5, TAF1A, TAFAZZIN, TBC1D1, TEX10, TFCP2, TJAP1, UBQLN2, UBR7, WASHC3, YME1L1, ZNF821

Down-regulated or lower (61):
- DUSP3 (dual specificity phosphatase 3)
- COL4A6 (collagen type IV alpha 6 chain)
- CAPRIN2 (caprin family member 2)
- CASKIN2 (CASK interacting protein 2)
- CDC14A (cell division cycle 14A)
- FST (follistatin)
- PMS2P3 (PMS1 homolog 2, mismatch repair system component pseudogene 3)
- MYDGF (myeloid derived growth factor)
- CRB1 (crumbs cell polarity complex component 1)
- GTF2A2 (general transcription factor IIA subunit 2)
- ADGRB3 (adhesion G protein-coupled receptor B3)
- FAM117A (family with sequence similarity 117 member A)
- BCL10 (BCL10 immune signaling adaptor)
- PIP4K2B (phosphatidylinositol-5-phosphate 4-kinase type 2 beta)
- SATB1 (SATB homeobox 1)
- FOLH1 (folate hydrolase 1)
- CALR (calreticulin)
- ACTB (actin beta)
- APOC4 (apolipoprotein C4)
- MYL9 (myosin light chain 9)
- CHD4 (chromodomain helicase DNA binding protein 4)
- PGGHG (protein-glucosylgalactosylhydroxylysine glucosidase)
- WIPI1 (WD repeat domain, phosphoinositide interacting 1)
- NRSN2 (neurensin 2)
- EGFR (epidermal growth factor receptor)
- WIPF2 (WAS/WASL interacting protein family member 2)
- HCG4 (HLA complex group 4)
- NT5DC2 (5'-nucleotidase domain containing 2)
- BLK (BLK proto-oncogene, Src family tyrosine kinase)
- STAT5B (signal transducer and activator of transcription 5B)
- CENPM (centromere protein M)
- GAP43 (growth associated protein 43)
- LSR (lipolysis stimulated lipoprotein receptor)
- KIF14 (kinesin family member 14)
- DHX9 (DExH-box helicase 9)
- ATXN7L1 (ataxin 7 like 1)
- BBX (BBX high mobility group box domain containing)
- CDKN1A (cyclin dependent kinase inhibitor 1A)
- FLT1 (fms related receptor tyrosine kinase 1)
- FMO2 (flavin containing dimethylaniline monoxygenase 2)
- ARL1 (ARF like GTPase 1)
- LAGE3 (L antigen family member 3)
- KHDC4 (KH domain containing 4, pre-mRNA splicing factor)
- NENF (neudesin neurotrophic factor)
- CLINT1 (clathrin interactor 1)
- CES3 (carboxylesterase 3)
- ALDH3B1 (aldehyde dehydrogenase 3 family member B1)
- PSME2 (proteasome activator subunit 2)
- ASGR2 (asialoglycoprotein receptor 2)
- ERC2-IT1 (ERC2 intronic transcript 1)
- LRRC41 (leucine rich repeat containing 41)
- RAB27A (RAB27A, member RAS oncogene family)
- FERMT2 (FERM domain containing kindlin 2)
- SLC1A4 (solute carrier family 1 member 4)
- BABAM2 (BRISC and BRCA1 A complex member 2)
- MNAT1 (MNAT1 component of CDK activating kinase)
- BRCA2 (BRCA2 DNA repair associated)
- CREBZF (CREB/ATF bZIP transcription factor)
- DVL2 (dishevelled segment polarity protein 2)
- SIRAL2 (SIR2 antiphage like 2)
- EHD1 (EH domain containing 1)
